NTRK1 knockdown 96h HEPG2
Homo sapiens, Enrichr library L1000 Kinase and GPCR Perturbations

Set type: genes differentially expressed after knockdown, knockout, mutation or overexpression of the named gene
Resource: https://clue.io/

Up-regulated or higher (300):
LOC100130354, GFRA2, ATG3, DNAH3, MMRN2, PFKFB2, DUSP7, AVP, GRTP1, NR5A1, OXCT1, CMA1, MAGIX, CCL25, LCMT2, ZNF549, SURF2, DKFZP434C153, BMP7, ZNF235, KCNC2, DBH, GPATCH3, MRM1, EEF1AKMT2,
CRYBA4, ACOX1, CYP19A1, UBE3A, DOCK6, MMP15, PRKCG, GGT5, ERICH1, ETV2, ELK1, OSBPL7, SLC12A3, TREX2, NOD1, KISS1, FKBPL, SPATA2L, DDX28, TNFRSF4, RHOBTB2, B3GALT4, LRIT1, AMHR2, DUSP26,
KIF25, ZPR1P1, ADAM22, CYRIB, RBM34, PEX16, KMT2D, SMIM14, IVD, PARP11, IFNW1, SLC2A4, NPR3, TLX2, DRD2, AMBRA1, FOXB1, SLC24A2, GJC2, PCDHA2, RLBP1, ATXN3, SLC38A7, KCNE1, LPAL2,
EXTL1, RPL37, ASIP, S100A5, MUSK, LOC440792, IFT56, ACKR5, FRMD4A, MRPL41, TBC1D13, FSTL4, CNNM2, OR10H2, ZNF771, ATG101, HIF1A, CCDC40, OPN1SW, NR6A1, FGD2, OR7E19P, TMEM268, LLPH, GBX1,
LOC100129648, RFX1, KCNH1, SHANK1, ZNF821, LHX5, SH2D3C, RABEP2, SIX5, ZNF778, MAP2K5, KLHL35, B4GALT3, TULP1, PDE7B, KANSL2, MC3R, PPP1R37, KIF25-AS1, SLC49A3, COQ7, ARFGEF2, BEAN1, DISC1, ZC3H15,
MEF2D, ATP2B3, CDKN2A-AS1, FTL, PDZD7, BMP3, SOX18, B3GALT5, CPLANE2, HEYL, WNT2B, RUFY3, RBMXL2, KCTD17, TAF6L, IST1, CSPP1, WSCD1, CHRNB4, DAGLA, VENTXP1, ROBO4, MLLT1, SOX21, PRKAR1B,
NEUROG3, UBE2B, GJA4, SLC25A16, GCM1, AVPR1A, SNAPC3, SPIDR, YTHDF3, STEEP1, KIR3DX1, UCP1, PPY2P, ZNF614, GATA2, FOXD3, PCDHA3, AANAT, GNAO1, CXCR5, KCNB2, MCF2, MPIG6B, E2F2, TBX1,
VPS33A, KRT37, VPS50, FCHSD2, PRKN, FZD8, DEDD, DRD4, LOC100506571, CCT8, SLC25A42, GPR4, SLC25A22, PLEKHA8P1, LMX1B, WWP2, FLJ20712, NEUROG1, N4BP1, ZBTB40, TLX3, TAOK2, IL23A, RASIP1, MBL1P,
BFSP2, LAMC3, PSMA7, PRKCE, H2AC18, STAB2, SIGLEC8, NOVA2, CPEB3, SLC35H1, PRPF18, ADAMTSL2, GNAT1, ZNF589, ADPRH, OR3A2, S1PR2, PTGER1, SNRNP35, ZNF205-AS1, LOC145678, FSCN2, PAFAH2, CRYGA, TTC23,
SAP30L, CDH20, LFNG, ZNF324B, GPR135, XYLB, JAK3, ZNF236, GPR107, PLA2G2E, DDAH1, LMO1, H3-4, LILRB5, TRBC2, SLC26A1, PRDM8, MGAT5, TK2, YJU2, IL33R, WNT1, ITGA9, PCDHGA1, HCRTR1,
NKX2-5, ZNF197, PRMT7, GOLGA8G, PCDH11Y, CHRNA4, LPAR4, MOCS3, SEC14L3, SUV39H2, SLC9A7, TREH, CYSLTR1, APLNR, ZNF688, KLHL20, PHF24, ABHD8, THRA, NPVF, CCDC85B, SCRT1, XCR1, LGALS13, MYCT1,
GCKR, GUCY2F, GRM7, GPR25, MLLT10, CRHR2, PRLH, C22orf31, SLC9A3, KCNC1, TPSD1, ZNF408, POU3F3, ASB8, EMX1, TRADD, MRPL34, ESS2, RGS2, PITPNM3, TNR, OR7A17, SLC44A1, CRYBB3, AQP2

Down-regulated or lower (300):
AAMP, ABCD4, ACADVL, ADAM10, ADAMTS13, ADGRE3, AGFG2, AKAP4, AMELY, AMOT, ANKEF1, ANXA13, AOC2, AOC4P, AP4S1, APEX1, ARHGAP26, ARK2N, ARMCX4, ASCC1, ATP8B2, ATRAID, ATXN7L1, BAP1, BAZ2A,
BCKDHB, BCL2, BEST1, BICDL1, BIN3-IT1, BMP1, BMP4, BRCA1, BTN1A1, BUB1, C13ORF41, CACNB1, CAD, CAMK2N1, CAPN11, CCHCR1, CD226, CDC25C, CEACAM21, CENPO, CENPT, CHRNA10, CHRNA6, CNGB3, CNNM1,
COA4, COPB2, CPE, CPLX2, CREBZF, CSNK1E, CTDSPL, CXCR1, CYB5R4, DHX57, DIAPH3, DNAH2, DNAJB12, DNAJC22, DONSON, DPF3, DPH5, DPYSL2, DRG1, DRG2, DST, ECH1, EDA2R, EDN1, EEF1A1,
EEF1E1, EEF2KMT, EFCAB6, EGOT, EIF4EBP2, ELK4, ERAP2, ERCC6L, FAH, FBXO41, FBXW11, FILIP1L, FOXE3, FPR2, FRAS1, FRMD8, FUT5, GAB1, GAPDH, GBF1, GJA8, GLP1R, GP5, GP6, GPATCH4,
GPR45, GPRIN2, GTF2A2, H3C6, HAUS5, HDAC6, HFE, HJURP, HMGXB3, HNF1A, HNF4A, HNRNPA3P1, HOXC6, HSF2BP, HTR1D, HUWE1, IBA57, IDH1, IDI2-AS1, IKBKG, IL17RC, KCNJ14, KEAP1, KIAA1661, KIR2DL2,
KIR2DS5, KLF8, KPNA1, KRI1, KSR1, LARGE1, LAT2, LILRA2, LILRB3, LINC01963, LMAN2, LOC100134713, LOC100506469, LOC646934, LRRC14, LTB4R, LYZL6, MAL, MAML1, MAPK14, MAPK9, MAPRE3, MCM3AP, MDM2, METTL22,
MIA2, MKI67, MMP25, MMP26, MMP27, MSX2, MTMR3, MTNR1A, MTNR1B, MTOR, MUC5B, NCKIPSD, NDUFAF5, NHLRC2, NOCT, NOP56, NPR2, NPY2R, NRG1, NT5DC2, NUDT7, OCLM, OPA1, OR12D2, OR1A1,
OR2H2, OR52A1, OR5I1, OXA1L, PACC1, PAGR1, PAOX, PCDHGB5, PCNA, PCNP, PCSK7, PDCD6, PELP1, PFN1, PHF7, PHLPP1, PIDD1, PISD, PKMYT1, PLD2, PLEKHM1, PPP1R2C, PPP3CB, PRDM5, PREX2,
PRKACG, PSME1, PTPRJ, PUM2, PVT1, PXDN, RASSF7, RCAN3, RECQL5, RERE, RGS11, RHBDD3, RMND5B, RNF185, RNF31, RNGTT, ROCK2, RPL10, RPL19, RPL30, RPL32, RPL41, RPL7A, RPLP0, RPS10,
RPS13, RPS16, RPS18, RPS23, RPS3A, RPS4X, RPS7, RPSA, SCGB1D2, SCMH1, SCN2B, SDC1, SEC23B, SEC24D, SELL, SGPL1, SLC19A4P, SLC22A2, SLC38A1, SLC39A9, SLC7A5, SLC8A1, SMIM2, SMO, SNAPC4,
SOX30, SPDL1, SPRYD7, SPTA1, SPTB, SPTBN4, SRF, ST20, STAG3L1, TAAR3P, TADA3, TAFAZZIN, TAS2R4, TBL1Y, TEX15, TGFBR1, THTPA, TIAM1, TM9SF4, TMED10, TMEM120B, TMEM214, TMEM230, TMEM238L, TOP3A,
TPRKB, TPT1, TRAV8-3, TRD, TRGV5, TRMT9B, TRPC1, TSC22D2, TSR1, TUBA1B, TUBG2, TUT4, UCP3, URB1, USH1C, USP39, USP49, WDR59, WSCD2, YEATS4, ZBP1, ZNF280A, ZNF444, ZNF76, ZSWIM8
